# Isosilybin-B

Organism: Homo sapiens
Source: Enrichr library LINCS L1000 Chem Pert Consensus Sigs
Set type: genes differentially expressed after treatment with a drug or compound
Resource: https://maayanlab.cloud/sigcom-lincs/#/Download

Up-regulated or higher (242):
ABCC4, ACKR3, ACOT13, ACTG2, ADGRL4, AKR1C2, AKR1C3, ALOX5, AMMECR1, ANGPT2, ANPEP, ANXA1, ANXA3, AQP3, ARG1, ARL3, ARNT2, ASAP2, ASB13, ATOX1, ATP1A2, AUTS2, B3GALNT1, BPHL, CADPS2,
CAMP, CCDC85B, CCL5, CCNF, CD52, CDC20, CDKN3, CEACAM8, CETN2, CFD, CHEK2, CHIC2, CHN1, CIAO3, CKS2, CLC, CNN1, COG7, COX7B, CPA3, CRISP3, CSRP1, CSRP2, CST7, CTBP2,
CXCL1, CXCL11, CXCL9, CYB5A, CYFIP2, CYP1B1, CYP4F3, DDX3Y, DEFA4, DES, DNAJA1, DOCK4, EFEMP1, EGR1, EIF1AY, EMX2, ENPEP, ENSA, ERG, FABP4, FAM162A, FASTKD3, FBXO3, FGFR2, FGFR3,
FIS1, FKBP4, FOXG1, FRZB, FXYD3, GABRE, GALNT7, GBA3, GDE1, GIMAP6, GNAS, GNG11, GRB7, GRIA2, HAT1, HBB, HLA-DQA1, HSPE1, HSPG2, ID1, IDI1, IFI44, IFI44L, IFIT1, IFNG,
IFRD2, IGLL1, IL33, ITGA6, ITGAE, KANK1, KCNJ15, KDM5D, KLK3, KRT13, LIMCH1, LPAR6, LRIG1, LTBP1, LTF, LUM, LXN, LYRM4, MAD2L1, MAF, MAL, MECOM, METTL5, MFF, MGAM,
MICALL2, MIOS, MKI67, MMP8, MN1, MNS1, MPO, MPZL2, MRPS16, MS4A3, MSMB, MSMO1, MYH11, NDUFA1, NDUFA7, NDUFAF3, NDUFB6, NHP2, NME4, NPL, NQO2, NR2F1, NR3C1, NUAK1, NUDT4,
ODC1, OSBPL1A, PAK1, PAK1IP1, PAX5, PCNA, PCOLCE2, PDE10A, PDE2A, PDLIM3, PID1, PIK3C2B, PIR, PLA2G12A, PLA2G4A, PLEKHF2, PLN, POLR2I, POLR2J, PPA2, PPID, PPOX, PPP1R14B, PPP3CA, PRAME,
PRG2, PRPF4, PSCA, PSMD6, RAB11FIP2, RAD51C, REPS2, RHOBTB1, ROBO1, RPS4Y1, RSL1D1, S100A11, S100A8, S100A9, S100P, SAP30, SCD, SEMA3F, SKP2, SLC14A1, SLC25A14, SLC37A4, SLC3A1, SLC44A4, SLC6A8,
SMAD7, SNRPG, SORBS1, SORL1, SPATS2, SPCS1, SPOCK1, SRGN, SS18L2, SSX2IP, STOM, STUB1, TARBP1, TBC1D30, THAP12, THOC7, TIMM8B, TMEM126B, TMEM131L, TMEM14B, TMEM47, TOP2B, TPD52L1, TPM2, TPRKB,
TRAPPC4, TRIM14, TRMT112, UAP1, UBL5, UQCRQ, URI1, UROS, USP9Y, VANGL1, VCAM1, XCL1, YME1L1, YPEL5, ZBED8, ZNF586, ZNF91

Down-regulated or lower (246):
RGS4, PUDP, FABP7, RRAS2, PTPN7, CASP10, RAB11FIP1, PAPSS2, RPL39L, ANGPTL2, UGDH, IRF4, NT5E, SERPINA1, ATF3, OXTR, IGFBP4, SDCBP, FOXL2, JAM3, DDX21, HACD1, FASN, TF, CAPG,
KLK5, COLEC11, EMP3, PRKAR1A, EPS8L2, FGL1, COL5A2, PLEKHM1, PMP22, CES1, GCNT3, COL6A1, LYN, PPFIA1, EFHD1, PGGHG, MAN2A1, PROM1, MT2A, TTN, GREB1, TGFBR3, WBP2, ASCL1, LAPTM4B,
IRS2, FN1, KDM6A, KLF2, TBX3, ESYT1, CD55, CHI3L1, TALDO1, GAB2, GABRP, CDC25B, SERPINA5, FAM3C, PADI2, ENPP1, CTTN, CNTNAP1, RASA1, SCNN1A, F13A1, COL9A3, ENO1, BEX1, CCND1,
SLC34A2, SMC1A, ANO1, PNMA8A, RASSF2, NID2, FSD1, ADA2, SEC14L1, KDM5C, PLAUR, DLK1, ALB, CILP, NUP85, PFKFB3, APOBEC3G, SCG5, STAR, OPN3, SLC5A6, SERPINA3, FCGBP, TFAP2C, RUFY3,
DLC1, SFTPB, HLF, PON3, NAMPT, CHI3L2, NCOR2, ALDH1A2, SLC67A1, IKZF1, LAMP5, CASD1, PIP, SIRT3, PXDN, ENO2, EEF1A2, MT1E, RNASE1, SGCB, PYGB, NKX2-1, FGFR1, CAPN2, ARHGDIB,
NFIC, TLR4, TNNC2, NID1, MMP3, ANXA2, SPON2, LMO3, ATP6V1D, ACAT2, STX18, FNBP1, KRT1, PEG3, CLU, LANCL2, ISLR, APLP2, SCG2, PDZK1IP1, CEACAM5, KRAS, TMEM94, MT1G, DHCR24,
DNAJC6, PTPRE, NLRP2, RIC8A, DKK1, CNTNAP2, AP2A2, CRIP1, KLC1, ARFGEF1, SLC25A24, MAMLD1, RELB, MICALL1, PLS3, LRRN3, DIRAS3, HOPX, CELF2, TWIST1, ATN1, AACS, DLG5, ALCAM, GOLGA8H,
MTMR11, MT1H, GSPT2, CRABP1, SERPINB9, SLC35G2, SPP1, AIM2, S100A7, FSTL1, PEG10, EIF1AX, GNAI1, RNASE6, STS, SLC43A3, PLSCR4, ECM1, PBX3, ADCY9, RUBCNL, TAOK3, PSMD13, PLIN2, SOX4,
PHLDA1, SIDT2, CHRNA3, ID4, RHOBTB3, MYOF, STMN2, ERLIN2, VTCN1, CHRNA1, AHNAK, CKB, NUDT11, PNMA2, SPTSSA, COL9A2, PCDH9, JPT1, NSF, ANXA5, RNH1, CD86, UCHL1, EREG, GPX2,
LY6D, KLK10, TLE4, PTN, VSNL1, DUSP4, CHST15, TIMP1, RBP1, KRT23, TSPAN5, P2RX4, GRP, TNS3, IRF8, DNAJA3, SCN3A, SELENOP, SELL, VCAN, PGBD5
